Organism: Homo sapiens
Source: CM4AI KOLF21J CRISPRi Gene Perturbation Atlas, Harmonizome

Up-regulated genes (228):
ABCA6, ACKR1, ACKR5, ADAM8, AFG3L2, AKAP3, AKR1B15, AKR1C2, ALDH9A1, ALX3, ANGPTL3, ANGPTL5, ANKRD20A1, ANKRD49, ANXA8, APOBEC4, AREG, ARG1, ARL5C, ASGR2, ATP5F1C, ATP5ME, AVPR1B, BAG1, BCL2L15,
BEND2, BEX5, BHLHA9, BMP2, C1orf146, C3orf80, C5AR2, CALHM3, CBLN2, CCDC154, CCDC17, CCDC187, CCDC9B, CCL25, CCNH, CD180, CEMP1, CES4A, CFAP184, CHRND, CIMIP7, CLIP4, COL6A1, CPA4, CSDE1,
CSF1, CXorf58, CYP26B1, DCTN5, DHX58, DLX1, DNAH10, DOK2, DSG1, DUSP8, ECHDC1, ECSCR, EDN2, EMC8, ENTPD7, EPHB3, ERFE, FADS6, FAM124A, FAM209A, FAM240A, FAM240C, FBXL16, FIBIN, FKBP1B,
FOXA3, FPR3, FXYD2, GAL3ST2, GFI1, GFPT1, GGT6, GJB6, GLP2R, GMCL2, GPR52, GPRC5B, GREM1, H4C6, HERC4, HMX1, HSD11B1, HSF4, IL13, IL18, IL5RA, INSYN1, ITGB7, JOSD2, KCNE4,
KCNH4, KCNK3, KCNK6, KCNT2, KCTD21, KIF12, KLHL11, KRT16, KRTAP5-9, LOC124904542, LOC124909439, LRRC10B, LTB4R2, LTBP4, MACO1, MAGED4, MAP3K2, MEIKIN, MEOX1, METAP1D, METRNL, MGAM, MLN, MMP19, MOGAT3,
MPP4, MT1M, MT1X, MT3, MTHFD1, MUSTN1, MYO1G, MZT2A, NANOGNB, NDST3, NFILZ, NUMB, NUTM2D, OAZ3, OR2V2, OR52N4, OSR1, OSTN, P2RX1, PARP2, PATE2, PCDHGA2, PDZD9, PEBP1, PHF19,
PI16, PINLYP, PLAAT4, PLPPR4, POU5F2, PPOX, PPP1R14D, PPP3CC, PRAF2, PRB1, PROX2, PRRG2, PRSS21, PSPN, PTPMT1, PTPN6, QRFP, RAB7B, RAD51, RBBP8NL, RBM24, RBM8A, RFPL3, RNASE7, RPGRIP1,
RPL11, RS1, RSPH9, RTP3, SCNN1G, SELP, SFTPC, SH2D4B, SH3GL3, SIAH1, SIX2, SKOR2, SLC22A24, SLC39A5, SLC5A9, SLITRK1, SMLR1, SMTNL1, SPATA31H1, STAB1, STING1, TBATA, TEX12, TEX13C, TGM4,
TIGIT, TIPIN, TLDC2, TLR4, TMEM184A, TMEM202, TMPPE, TNC, TNS4, TP63, TREML1, TRIM55, TRIM7, TRPC5OS, TRPV5, TTC24, TVP23B, UBR5, VEGFC, VSIG10L2, VSX2, VWA7, WNT16, XPNPEP2, ZFHX2,
ZKSCAN8, ZNF556, ZXDA

Silenced gene: DHX30
